# pizotifen-6513

Organism: Homo sapiens
Source: Harmonizome dataset CMAP Signatures of Differentially Expressed Genes for Small Molecules
Set type: small molecule perturbation
Association: gene-small molecule associations by differential expression of gene following small molecule perturbation
Measurement: gene expression by microarray

Increased expression (99):
- MAFF (MAF bZIP transcription factor F)
- GNAQ (G protein subunit alpha q)
- AGAP2 (ArfGAP with GTPase domain, ankyrin repeat and PH domain 2)
- DTNA (dystrobrevin alpha)
- BTF3P11 (basic transcription factor 3 pseudogene 11)
- STX5 (syntaxin 5)
- S100A13 (S100 calcium binding protein A13)
- C2 (complement C2)
- SARM1 (sterile alpha and TIR motif containing 1)
- GNAO1 (G protein subunit alpha o1)
- IFFO1 (intermediate filament family orphan 1)
- ATPAF2 (ATP synthase mitochondrial F1 complex assembly factor 2)
- STX7 (syntaxin 7)
- S100A8 (S100 calcium binding protein A8)
- TM4SF5 (transmembrane 4 L six family member 5)
- OPA3 (outer mitochondrial membrane lipid metabolism regulator OPA3)
- TGM2 (transglutaminase 2)
- KLK2 (kallikrein related peptidase 2)
- SPAG11A (sperm associated antigen 11A)
- PTP4A3 (protein tyrosine phosphatase 4A3)
- ARTN (artemin)
- SLC43A3 (solute carrier family 43 member 3)
- DNAI2 (dynein axonemal intermediate chain 2)
- SMG6 (SMG6 nonsense mediated mRNA decay factor)
- TUBA3C (tubulin alpha 3c)
- CALD1 (caldesmon 1)
- SLC30A3 (solute carrier family 30 member 3)
- B9D2 (B9 domain containing 2)
- DGAT1 (diacylglycerol O-acyltransferase 1)
- HMOX1 (heme oxygenase 1)
- PSG11 (pregnancy specific beta-1-glycoprotein 11)
- ZNF79 (zinc finger protein 79)
- KANK1 (KN motif and ankyrin repeat domains 1)
- ALOX12 (arachidonate 12-lipoxygenase, 12S type)
- SRC (SRC proto-oncogene, non-receptor tyrosine kinase)
- CFLAR (CASP8 and FADD like apoptosis regulator)
- ZNF280A (zinc finger protein 280A)
- SLC39A9 (solute carrier family 39 member 9)
- TLE1 (TLE family member 1, transcriptional corepressor)
- HDAC5 (histone deacetylase 5)
- GRIN2C (glutamate ionotropic receptor NMDA type subunit 2C)
- GREB1 (growth regulating estrogen receptor binding 1)
- NR4A3 (nuclear receptor subfamily 4 group A member 3)
- RELB (RELB proto-oncogene, NF-kB subunit)
- LGALS8 (galectin 8)
- CYP2A6 (cytochrome P450 family 2 subfamily A member 6)
- INSIG1 (insulin induced gene 1)
- WDR62 (WD repeat domain 62)
- DESI2 (desumoylating isopeptidase 2)
- PCDHGA10 (protocadherin gamma subfamily A, 10)
- PLSCR4 (phospholipid scramblase 4)
- MCOLN1 (mucolipin TRP cation channel 1)
- TNFRSF10C (TNF receptor superfamily member 10c)
- PTGS1 (prostaglandin-endoperoxide synthase 1)
- ME1 (malic enzyme 1)
- GNRHR (gonadotropin releasing hormone receptor)
- PMS2P2 (PMS1 homolog 2, mismatch repair system component pseudogene 2)
- CD6 (CD6 molecule)
- ELOVL5 (ELOVL fatty acid elongase 5)
- HOMER3 (homer scaffold protein 3)
- GEMIN7 (gem nuclear organelle associated protein 7)
- MDM2 (MDM2 proto-oncogene)
- TJAP1 (tight junction associated protein 1)
- JPH3 (junctophilin 3)
- TAF6L (TATA-box binding protein associated factor 6 like)
- DOCK9 (dedicator of cytokinesis 9)
- CAMK4 (calcium/calmodulin dependent protein kinase IV)
- CDC42EP3 (CDC42 effector protein 3)
- AGMAT (agmatinase (putative))
- CALCR (calcitonin receptor)
- MALL (mal, T cell differentiation protein like)
- PDE11A (phosphodiesterase 11A)
- RALGPS2 (Ral GEF with PH domain and SH3 binding motif 2)
- BTN2A2 (butyrophilin subfamily 2 member A2)
- TRIM68 (tripartite motif containing 68)
- NIPAL3 (NIPA like domain containing 3)
- DUSP4 (dual specificity phosphatase 4)
- FRS2 (fibroblast growth factor receptor substrate 2)
- CEACAM1 (CEA cell adhesion molecule 1)
- IKBKB (inhibitor of nuclear factor kappa B kinase subunit beta)
- RAB6B (RAB6B, member RAS oncogene family)
- ITGB3 (integrin subunit beta 3)
- LRRC37A3 (leucine rich repeat containing 37 member A3)
- ATAD5 (ATPase family AAA domain containing 5)
- GCNT2 (glucosaminyl (N-acetyl) transferase 2 (I blood group))
- ING1 (inhibitor of growth family member 1)
- ZFP36L2 (ZFP36 like 2 zinc finger CCCH-type)
- NFKBIB (NFKB inhibitor beta)
- WFDC2 (WAP four-disulfide core domain 2)
- MBD1 (methyl-CpG binding domain protein 1)
- PSD3 (pleckstrin and Sec7 domain containing 3)
- MTRF1L (mitochondrial translation release factor 1 like)
- ATF3 (activating transcription factor 3)
- TRIM2 (tripartite motif containing 2)
- ETV5 (ETS variant transcription factor 5)
- MMP3 (matrix metallopeptidase 3)
- GLUL (glutamate-ammonia ligase)
- KLF6 (KLF transcription factor 6)
- APOBR (apolipoprotein B receptor)

Decreased expression (98):
NXPH4, ZNF747, FILIP1L, SPRY2, LRIG1, NDE1, ENO3, DNAH17, KCNS1, TRDMT1, ONECUT2, ZFHX2, PIP5K1C, DOCK4, OLFML2A, PGBD5, FAM86C1P, LINC03124, PSME3IP1, TCTN2, STAG3L4, VIM, RHPN1-AS1, SUZ12P1, KDM8,
DOCK1, CACNG1, XYLT2, TCHH, MTHFSD, TPCN1, SCD5, THNSL1, H4C1, ABLIM3, COX6A2, NOL12, ARMC6, VCPIP1, RHBG, MAFB, NDRG4, CCZ1B, ADAM2, FAAH, HLA-DRB1, BPGM, TCTN1, MTSS2, ZBTB22,
TFF2, SARS2, CCDC69, LIME1, BDH1, GRPR, TRAPPC14, PECR, RNF19A, LYRM9, LRRC8E, CYP4F11, H1-3, TMEM62, PDGFD, PLEKHO2, ADGRE5, FBXO46, NUDT18, STX1A, HIVEP3, MYL5, FLT4, MICOS10P1, GSTP1,
DCAF17, RAB3IL1, NR1H3, TRPM4, CEBPA, ELP3, HTR1E, NLRX1, MACF1, CDON, H4C6, H2BC10, CNKSR1, MAB21L4, FGF23, POLR1HASP, NEK11, TSPAN2, LOC729164, DYSF, SYCP2, SLC25A21, HYI
